Lenalidomide (hemihydrate)_HT-29
Homo sapiens, Harmonizome dataset Tahoe Therapeutics Tahoe 100M Perturbation Atlas

Lenalidomide (hemihydrate) perturbation in HT-29 cell line (Tahoe Therapeutics)

Set type: drug perturbation
Association: gene-drug perturbation associations by differential expression of gene following drug perturbation
Measurement: gene expression by RNA-seq

Increased expression (100):
- LMO7 (LIM domain 7)
- TNFRSF21 (TNF receptor superfamily member 21)
- PRKN (parkin RBR E3 ubiquitin protein ligase)
- PITPNC1 (phosphatidylinositol transfer protein cytoplasmic 1)
- IGF2BP2 (insulin like growth factor 2 mRNA binding protein 2)
- ROCK2 (Rho associated coiled-coil containing protein kinase 2)
- SMAD3 (SMAD family member 3)
- TMC5 (transmembrane channel like 5)
- ST3GAL1 (ST3 beta-galactoside alpha-2,3-sialyltransferase 1)
- B4GALT5 (beta-1,4-galactosyltransferase 5)
- ATXN1 (ataxin 1)
- BCL2L1 (BCL2 like 1)
- FOXO1 (forkhead box O1)
- TRAPPC9 (trafficking protein particle complex subunit 9)
- PDZD8 (PDZ domain containing 8)
- ZBTB20 (zinc finger and BTB domain containing 20)
- DST (dystonin)
- CD2AP (CD2 associated protein)
- NTN4 (netrin 4)
- EPS8 (EGFR pathway substrate 8, signaling adaptor)
- BPTF (bromodomain PHD finger transcription factor)
- IMMP2L (inner mitochondrial membrane peptidase subunit 2)
- FOXP1 (forkhead box P1)
- TJP2 (tight junction protein 2)
- PDLIM5 (PDZ and LIM domain 5)
- ETV6 (ETS variant transcription factor 6)
- HSD17B2 (hydroxysteroid 17-beta dehydrogenase 2)
- NFAT5 (nuclear factor of activated T cells 5)
- MYO1E (myosin IE)
- SMURF1 (SMAD specific E3 ubiquitin protein ligase 1)
- POF1B (POF1B actin binding protein)
- SNTB1 (syntrophin beta 1)
- N4BP2L2 (NEDD4 binding protein 2 like 2)
- FHL2 (four and a half LIM domains 2)
- ITGA3 (integrin subunit alpha 3)
- CTNND1 (catenin delta 1)
- SEPTIN9 (septin 9)
- SERPINA1 (serpin family A member 1)
- NEDD4L (NEDD4 like E3 ubiquitin protein ligase)
- OSBPL10 (oxysterol binding protein like 10)
- ARHGAP42 (Rho GTPase activating protein 42)
- TMEM45B (transmembrane protein 45B)
- SPTBN1 (spectrin beta, non-erythrocytic 1)
- HIVEP2 (HIVEP zinc finger 2)
- TTC3 (tetratricopeptide repeat domain 3)
- CLIC5 (CLIC family member 5)
- ABCC3 (ATP binding cassette subfamily C member 3)
- ARHGAP29 (Rho GTPase activating protein 29)
- KIAA0232 (KIAA0232)
- GCC2 (GRIP and coiled-coil domain containing 2)
- PPL (periplakin)
- UTRN (utrophin)
- B4GALNT3 (beta-1,4-N-acetyl-galactosaminyltransferase 3)
- PHLPP2 (PH domain and leucine rich repeat protein phosphatase 2)
- DPP4 (dipeptidyl peptidase 4)
- RPL13A (ribosomal protein L13a)
- WWC1 (WW and C2 domain containing 1)
- KCNK1 (potassium two pore domain channel subfamily K member 1)
- TRIB1 (tribbles pseudokinase 1)
- LOC102724023 (glutamine amidotransferase class 1 domain containing 3B)
- STXBP5 (syntaxin binding protein 5)
- RHPN2 (rhophilin Rho GTPase binding protein 2)
- VAPA (VAMP associated protein A)
- NSMCE2 (NSE2 SUMO ligase component of SMC5/6 complex)
- RAB10 (RAB10, member RAS oncogene family)
- MYO9A (myosin IXA)
- HSP90B1 (heat shock protein 90 beta family member 1)
- EXPH5 (exophilin 5)
- RPL4 (ribosomal protein L4)
- BTBD9 (BTB domain containing 9)
- ZNF638 (zinc finger protein 638)
- MAPK8 (mitogen-activated protein kinase 8)
- GAREM1 (GRB2 associated regulator of MAPK1 subtype 1)
- FBXO11 (F-box protein 11)
- NUCB2 (nucleobindin 2)
- MED13 (mediator complex subunit 13)
- CDC42BPA (CDC42 binding protein kinase alpha)
- GLCCI1 (glucocorticoid induced 1)
- KLF5 (KLF transcription factor 5)
- ARHGEF12 (Rho guanine nucleotide exchange factor 12)
- RFX3 (regulatory factor X3)
- FLNB (filamin B)
- TBL1XR1 (TBL1X/Y related 1)
- PLSCR1 (phospholipid scramblase 1)
- DUSP16 (dual specificity phosphatase 16)
- CAB39 (calcium binding protein 39)
- EIF4G3 (eukaryotic translation initiation factor 4 gamma 3)
- CYRIB (CYFIP related Rac1 interactor B)
- SHROOM3 (shroom family member 3)
- PAPSS2 (3'-phosphoadenosine 5'-phosphosulfate synthase 2)
- TAF2 (TATA-box binding protein associated factor 2)
- CTBP2 (C-terminal binding protein 2)
- PGK1 (phosphoglycerate kinase 1)
- BCAS3 (BCAS3 microtubule associated cell migration factor)
- TMED2 (transmembrane p24 trafficking protein 2)
- ANKRD12 (ankyrin repeat domain 12)
- PTPRK (protein tyrosine phosphatase receptor type K)
- FBXL17 (F-box and leucine rich repeat protein 17)
- ARHGAP32 (Rho GTPase activating protein 32)
- EXT1 (exostosin glycosyltransferase 1)

Decreased expression (100):
NDRG1, LYZ, ANXA2, PTMA, FTH1, GMDS, POTEF, EZR, HNRNPA2B1, FTL, HMGCS1, TNFRSF10B, SQSTM1, FOSB, CD55, FOS, TMSB10, PABPC1, YBX1, LAMA4, HSP90AB1, SLC2A1, EGR1, JUN, P4HB,
CYP3A5, FBXO32, WASF2, MUC5AC, GAPDH, DIAPH2, TUFT1, INTS6, VEGFA, ACTN4, IFRD1, MKI67, MCL1, LDHA, KRT20, ZSWIM6, GARS1, BBX, FOSL1, ANXA1, CENPF, KMT2C, TSC22D2, FOXO3, P4HA1,
RPL21, ARF4, CCNL1, S100A10, HMGA1, GPRC5A, GSK3B, DSCAM, NECTIN2, VMP1, YWHAZ, TRPS1, NFKBIZ, ASNS, DSPP, TOP2A, SPAG9, PERP, RBPJ, INSIG1, CYSTM1, CEMIP2, KRT8, POLR2A, JUP,
GOLGA4, MORF4L2, HMGB1, SDC4, PTK2, S100A6, SLC45A4, SPTAN1, FAM13A, RSRC2, TRIO, RPL23, ADARB1, RYBP, NUCKS1, PPDPF, PRKCA, LNX2, TNIP1, DDIT3, RAD21, MYH14, HSPA9, ANLN, MAPK6
